Gene list: CPC006 A375 6H-mst- 312-11.1
Species: Homo sapiens
Database: Enrichr library LINCS L1000 Chem Pert
Set type: genes differentially expressed after treatment with a drug or compound
Resource: https://clue.io/

Up-regulated or higher (25):
- AASS (aminoadipate-semialdehyde synthase)
- ADH5 (alcohol dehydrogenase 5 (class III), chi polypeptide)
- AP2S1 (adaptor related protein complex 2 subunit sigma 1)
- ATP5F1D (ATP synthase F1 subunit delta)
- BIRC2 (baculoviral IAP repeat containing 2)
- CCNB2 (cyclin B2)
- CDKN2D (cyclin dependent kinase inhibitor 2D)
- DCK (deoxycytidine kinase)
- DKFZP434A062 (uncharacterized LOC26102)
- DNASE2 (deoxyribonuclease 2, lysosomal)
- ERAL1 (Era like 12S mitochondrial rRNA chaperone 1)
- FOXG1 (forkhead box G1)
- GHR (growth hormone receptor)
- GRN (granulin precursor)
- GTF2H3 (general transcription factor IIH subunit 3)
- GYPA (glycophorin A (MNS blood group))
- HEMK1 (HemK methyltransferase 1, mitochondrial release factors N(5)-glutamine)
- IFT122 (intraflagellar transport 122)
- IL15 (interleukin 15)
- NKAPD1 (NKAP domain containing 1)
- NTRK2 (neurotrophic receptor tyrosine kinase 2)
- RAP1GAP (RAP1 GTPase activating protein)
- RRN3 (RNA polymerase I transcription factor RRN3)
- TRPM3 (transient receptor potential cation channel subfamily M member 3)
- VWA7 (von Willebrand factor A domain containing 7)

Down-regulated or lower (2):
EID1 GPATCH3
